Gene set: DYRK3 knockdown 96h HA1E
Species: Homo sapiens
Database: Enrichr library L1000 Kinase and GPCR Perturbations
Set type: genes differentially expressed after knockdown, knockout, mutation or overexpression of the named gene
Resource: https://clue.io/

Up-regulated or higher (300):
CD101, LOC284244, TBC1D12, RAB11FIP3, IQCK, TBCD, RIPPLY3, ZNF287, CELSR1, LPL, OTOF, GPR15, ACE, RAB11FIP1, DYNC2I1, LMO1, GSTM4, TAF7L, RPGRIP1, DMC1, ZNF696, FAM182B, CNTRL, IKZF1, CCDC7,
LILRB4, CPSF7, LOC100130331, INPP4A, MRPS18C, TBX4, PCNX2, ZC2HC1C, PARP11, CLCN2, SCAPER, BPNT1, DDR1-DT, WSCD2, GOLGA1, MC2R, LOC100506162, CEP41, ZNF701, SLCO1A2, SEMA6D, RHO, CES1, ITGAX, CDKL2,
CCR8, CCR4, CLOCK, RBMXL2, RREB1, MAGEB1, ZNF75D, TTC21B, MED12, TMEM70, DPY19L1P1, THTPA, LAMA3, CFAP70, CDK2, DLGAP1, PDE6D, TKFC, NFRKB, CBFA2T2, NF1, CATSPERZ, PITPNM3, CEP135, XIAP,
ST20, TEX41, ENOX2, LHX1, ATXN8OS, TNP2, ARNT, CYRIB, MRPL41, CARF, DDX47, PKD2L2, GSTCD, PCDHGA3, TNFRSF4, NDUFAF7, GLE1, PCDHGA9, MECP2, CFAP46, CYLC2, SUPT7L, CEP290, C10orf95, VRK3,
NBR2, OSBP, HAPLN2, APBB3, PDE3A, RASGRF1, CFAP74, HNMT, SOX30, HERC3, TBX19, PSG11, KLHL12, RAB6A, CEP152, SPATA6, KCNJ9, ADAM18, MTNR1B, CEP104, LOC441204, AGR2, ZNF518A, TAFAZZIN, TRPC6,
SPACA1, ABCC6, FGFR2, LOC647070, PRDM5, ACADVL, HINFP, KIF25-AS1, CRIP1, AZGP1P1, HS3ST3B1, GPR75, USP39, IL23A, NEUROD4, TBX21, DENND1C, TJAP1, GLB1L, CEP162, PTPRJ, HCG4B, MAFB, CDADC1, RNF8,
LPAL2, SNX15, RFTN1, EPPIN, MC3R, RFPL3S, IQCB1, UBASH3A, SCAND2P, DBF4B, CLCN4, INSL6, CHKA, BRAF, OSBPL10, TGS1, DSTNP2, CD4, SPATA1, RABEP1, ULK2, TLL2, CASS4, GFM1, KIAA1654,
CIITA, TOB2, SNX27, ALDH1L1, TIMP1, EMX1, JHY, TAF2, DKFZP434C153, PRPS1L1, SLC30A4, RAD17, SLC25A16, ZNF236, ELK4, P2RX7, TLX3, HDAC6, C2CD3, HUS1, ZNF576, PTGS2, BRAP, FMO6P, F2RL3,
FRS3, SMAD9, SCCPDH, IGF2R, IGHMBP2, WNT2B, WDR41, SRRT, ZNF202, TULP2, TDRD3, STEEP1, PAK1, ADGRE1, UBXN2B, LYZL6, C5, RALGPS1, CYLC1, TMEM212, TFF1, VPS53, CRYAA, SLC39A9, LGALS13,
ADAM22, EEA1, SLC6A12, FAM204A, APAF1, RBBP9, RAD54B, RAB33B, CPVL, CNNM4, MVB12B, SLC12A3, SAP30L, ZNF813, BBS9, LOC441601, SREK1IP1, TREH, GEMIN8, TK2, SERPINA3, SMIM8, FTH1, LILRB1, EPB41L5,
GAPDHS, AFDN-DT, AGO4, PXDN, PTPN6, LILRA1, GON4L, TECTA, KDM4D, ZNF235, SLC34A1, ATG3, DHRS12, GRIK1, COBL, PDHA2, OR7E19P, ZXDC, TRPC2, RSBN1, TMEM143, CAPN10, NOP14-AS1, INTS7, ILF3,
STAM2, SLC5A2, C22orf46P, CHRNA6, CCDC121, EPB41L4A, NCKIPSD, WIF1, CEP164, TCP11L1, PLEKHA8P1, TAAR2, OR2H1, ZFP64, ZNF770, OR7E24, NEK1, FTH1P5, ZNF10, BTN2A3P, EPM2A, GRK4, CYTH1, NR3C1, RASAL2

Down-regulated or lower (300):
ANAPC13, PPP4C, ATP6V1D, EXTL1, SCARB1, TRBV10-2, MAPRE3, NECTIN1, GYPA, JPH2, RTEL1, PPY2P, PKMYT1, SGF29, OR2H2, RUNDC3A, RPL30, CENPO, CPSF6, TXNRD2, CPNE7, DBNDD1, TAL1, EXOSC2, THOC5,
OGFR, UCP3, BRF1, XKR8, LOC100506571, ZNF771, WDR62, CRX, PCDHA5, UBE2O, TBX6, HTR6, QPCTL, RIN1, NIN, BTF3, CDKN2A, POLR1F, TAOK2, KPLCE, TES, NOL12, AMN, CNPY4, YIF1B,
CCNB1, DNAJB12, SLC16A8, KCNK7, CACNG5, PDIA2, CDX2, CRYBA4, SFRP5, NDUFAF5, DDX28, CHAF1A, EPO, RASSF7, ATP6V0A2, B4GALT2, KIR2DL2, HTR7P1, PRKN, RPS24, P3H3, EIF4E2, GDF15, IL17RC, POLR2L,
FAM110D, CRYBG2, TRGV5, CHMP1A, RPS15, PTGDR, RTF2, ESR1, RPL3, TOP3A, CDX4, RCE1, TRIM46, PPIA, NT5M, NPAS1, ICA1, ZNF467, RPL9, ZFY, NCLN, IL36R, ZNF219, ZMYND8, FASTKD4,
MTMR8, PIGQ, LRIT1, SEC14L3, MED6, STEAP1, ZNF35, PFN1, RHD, CDKN2B, VIM, DRD3, OPRD1, CCDC85B, SCUBE3, MCPH1, FUT2, PGRMC1, CLTA, INSRR, FGF6, SLC12A4, ZNF197, LIMD1, CRACDL,
KLF8, CCN1, TOP3B, FXN, OBP2A, H2AC4, ALOX12B, LDLR, PSMB5, OCLM, LYPLA2P1, STOML1, ESS2, VCL, TUBA1A, RPS6, KISS1, NRXN3, LY6G6E, FKBPL, NAGLU, WNT6, CACNA1I, PEG10, ZNF358,
HCRTR1, PSD, IGH, GUCY2D, WDR59, KIR2DL1, ACHE, ERGIC3, SIPA1L3, ARMC8, SYDE1, AGFG2, RPS29, CEMP1, HUNK, GJA9, ORC5, UBAP2L, SPDEF, RIF1, ST8SIA2, SSTR1, ZNF460, GDNF, LOC79999,
NUP85, RPS14, GPR50, ADAMTS7, OR2B6, PCDHA2, MTMR10, TUBGCP5, TPT1P8, IPPK, GPR137, LOC399904, MSN, ASIC4, H2BC3, ADM2, HRH3, RPS3A, KCNC2, ZBTB7B, HBBP1, MTMR3, COL19A1, RPN1, OR7C1,
FFAR3, NCBP1, SPTA1, KIR2DS5, GGA3, RHAG, CDC25A, ASMT, GNAT1, NOP56, HTT, SNRPA1, ATP4A, RPLP1, SUMO4, GFRA3, PPARA, RHEB, TRAV8-3, CPLX2, WNT8B, HLA-DOA, AP1B1, RAI1, NTN3,
RPL7, NOCT, CEP170B, CABP2, CDKL5, TMEM121, CFTR, ARMC6, LOC100294145, TIAL1, FRMD8, TRIM17, JAK3, GSK3A, FSTL4, RPL7A, KRT32, BORCS8, RPL3L, SH3BP1, MVK, SCLY, GDF2, VPS13A, SLC6A2,
AOC4P, FKBP4, TNRC6B, SNTB2, GFI1B, RPL37, ADAMTS13, PHF24, LHX5, MLL4, GYPE, POLG, PNLIPRP1, ENTREP3, RBPJL, RHBDD3, DPH2, GRTP1, B9D2, ENTPD2, ABT1, ETV4, NPR2, ERCC6L, HOXD9,
ZBP1, KSR1, TMEM115, FLJ20712, FBXL18, BRCA2, DGCR11, PDX1, CTIF, LINC02249, GUCA1B, SULT4A1, FGF16, HBS1L, ATXN2L, MUC6, CHRNE, BOK, CCN2, AKAP5, RPL6, PTPRS, PRSS53, RBM34, CCDC82
